CRCGN015_MCF10A.TP53.M_24H:B12
Homo sapiens, Harmonizome dataset Carcinogenome Chemical Perturbation Carcinogenicity Signatures

sulfuric acid compound with 2-methyl-1,4-benzenediamine (1:1) 11.15 um perturbation at 24 h in MCF10A.TP53.M (Carcinogenome)

Set type: small molecule perturbation
Association: gene-small molecule perturbation associations by differential expression of gene following small molecule perturbation
Measurement: gene expression by L1000 assay

Increased expression (26):
IKBKE, TIPARP, PECR, IKZF1, HGS, TXNRD1, CDKN1B, LOC107987462, PLEKHJ1, CTSL, ZRSR2, PSMC5, LRRC31, AHSA1, CDC25B, TSKU, TPGS1, FGL1, ASCC3, CXCL14, SDCBP, USF2, SLC35B1, SAA4, RHOT2,
SLC2A6

Decreased expression (50):
TUBB6, BASP1, AKR7A2, ANXA2, TM9SF3, PRPF4, PCNA, COG2, COTL1, PSIP1, AKR7A3, NXT1, CD320, LINC02762, RGS2, NLRP4, PANK2, TMEM230, NT5DC2, POLR3F, GINS1, LGALS1, RAB13, TOR1A, CRNKL1,
GRWD1, SNRPB2, MAGEH1, RPS5, NR4A2, SNRPB, MXRA7, DACH1, CDS2, MRPL16, SPPL2A, ADIRF, POLE3, B3GNT2, HDHD3, EMC8, TRAPPC4, TRAPPC2L, HMGN2, RPA3, CAV1, UBE2A, GTF3C4, TKTL1, CDKN2AIP
